Embryonic Hescs Sirna-Mediated Hesc-Essential GSE103846 2
Homo sapiens, Enrichr library RNAseq Automatic GEO Signatures Human

Study: GSE103846
Set type: genes differentially expressed between conditions of a GEO RNA-seq study

Up-regulated or higher (250):
LRRC3, IGDCC4, MAP1A, ARHGDIA, NFASC, CA2, FGFR3, TCEA1, SLC19A1, FZD5, JAZF1, CLK3, BCL11A, CTD-2287O16.1, SIX2, IGLON5, DNER, SERPINB9, FBLN1, TMSB10, PLCXD1, SATB1, PBX3, SH3BP4, CCN1,
CDH4, SOX21, SUMO3, STC1, RPL39P5, ADGRL2, HPGD, RASGRF2, CAMK2D, SLC7A8, SPDYE10, KDM6B, COL4A5, ARHGEF7, ADCY2, JPH1, TNFRSF11A, SDK1, CHD3, CCNG1, RUNX1T1, EXOC3, RP11-34P13.15, KCNG1, AP1G2,
TENM3, LRRC41, SORBS2, SFTPB, BICRA, TIMM50, FEZ1, FBN2, NQO2, GFPT2, ZIC3, COL6A2, ACOT11, DDX39A, DGKK, TFAP2C, FBLIM1, MTA1, TMEM132A, COL11A1, RGMA, PIDD1, NQO1, CHN1, CADM2,
IFITM3, CRABP1, NBPF20, EDIL3, ITPR2, CAPNS1, BMP2, JUND, FAM157A, PKP2, MMP16, SLTM, MDFI, IGSF21, KLF7, PRICKLE1, ADAM19, RPS27, MMP24OS, TRIM22, FXYD7, BASP1, CARD11, SDC2, PPIA,
C1R, PTN, COL5A2, ZNF506, CD99, TOB1, MT-ND3, RHPN1, SLC38A2, MICB, LRRC17, EFNA5, NLGN4X, PDPN, ITM2B, PDLIM7, RAPGEF1, FOXP4, ZNF121, ZNF280C, SEMA6D, DOK5, PLS3, DEXI, POLR2L,
IRF2BP2, COL6A1, ENTREP1, FBXO10, FRY, ADAMTS2, TRIML2, LRAT, LEFTY1, PI4KAP2, DBNDD1, MLXIPL, MAN1C1, PDZRN3, MXD4, TTC17, RGS2, RPL23, FRZB, RPL41, TCF7L2, ANKRD13C-DT, AC016739.2, TSPYL2, SMS,
GSTP1, RBPJ, SRGAP1, CTDSPL, RPL23AP42, LAMC1, RPL28, NRBP2, UBXN11, AEBP2, MT-ATP8, ANXA2, RAP2B, TLN2, FHIP2B, LGI4, ACTG2, FSTL1, CBS, LCP1, BAX, MAF, NODAL, RIC1, TNFRSF10B,
VAV2, CAV1, UBE2H, EPS8L2, PGPEP1, IER3, FNBP1, KIF9, ETS1, ZNF423, GDI1, ALCAM, SPRY2, BCL6, NRP1, ATP5MF, TOX2, FOXO1, FRAS1, SLC16A10, NCOA3, TOX, CDH2, CH507-42P11.8, ZNF335,
FAM20A, GNG12, MXRA7, TBC1D10B, MOV10, APC, GPC1, CABLES2, PLEKHG4B, WASL, GPC4, NLGN1, SOX3, FEZF1, WDR27, RAB6A, ITGB5, CLDN1, S100A10, COL18A1, DRAXIN, HINT1, CEACAM19, LPL, ZDBF2,
ZNF398, PCDH18, NOVA1, LHX4, EPHA7, KIF13A, IFITM1, FN1, GTF2IP4, NTS, PLK2, ZNF219, RPS20, GRAMD1B, RPS23, NECTIN2, PCBP2, VIM, TLE5, SEPTIN6, CDKN1C, UFM1, INPPL1, B3GNT7, APLP2

Down-regulated or lower (249):
PSAT1, CYP4F22, G6PC3, MTOR, SGSM2, TMEM59L, NES, CD248, ACTA1, GAL, CLDN7, LARGE2, E2F3, MAP7, TAF9B, FREM2, PODXL, GPR63, SEC23IP, DLST, PRKCB, HMOX1, ZNF614, ALMS1, CLN6,
DENND1C, VEGFA, FYCO1, NEMP1, SEPHS1, POLR1G, MAP7D3, ERBB2, RRM2, MSH6, OR2A9P, VGF, CCDC71, PRPF8, TNFRSF8, LITAF, MAL2, CRTAP, COPZ1, CXCR2, MGA, FADS1, AC009950.1, NOLC1, TMEM97,
CLU, DGKZP1, ST6GALNAC4, MRPL30, KIAA0040, SELENOI, VASH2, TKFC, DIS3L, DOCK5, RIMS4, ERBB3, CDCA7, NAT10, MRPL10, ZIC5, PCYT1B, IER2, OAZ2, GEMIN5, LAMA1, RHBDD1, RBM14, TRMT10C, JARID2,
SLC1A5, EPCAM, CPT2, CCDC74B, AC012314.2, MRPS31P5, FKRP, C1orf116, PRDM14, PALM2AKAP2, FGD5, SLC7A1, TUNAR, PCDHA3, ACLY, ARC, LGMNP1, TAF4B, TMT1B, SLC25A23, AMN, SCO1, GCNT2, NUP210, GFY,
EFHD2, AC012314.4, CLIC4P1, RNF144B, PCDH1, ZC3H12A, BEND4, DNMT3B, FAM13C, DHCR24, CSPG5, POU2F3, FAM86B1, VPS37B, LARP1, PDZD4, AC012314.5, CRYBG1, SEL1L3, HSD17B12, RELB, ERLIN1, ARMCX2, CDH3, CNN1,
ADAMTS4, STK36, PYGM, KRT7, KLHL12, CLN8, SLC38A5, FASN, PCDHA8, NUP214, MTFR1, ANGEL1, EZR, PCK2, ADCYAP1R1, ERRFI1, CD24, MEF2D, RPRD2, TRIM14, HDAC5, TRIM33, RAC1P2, KDM1A, AMOTL1,
FLNB, PHOX2A, MCAM, MKS1, COMMD7, PKD1P5, POLA1, GTF2IP13, LRRC37A4P, AFF1, INTS3, BLTP3A, CIT, VCL, R3HDM2, AC012314.6, POLR3G, AC012314.1, MYC, ST8SIA3, KLF11, ELOVL5, TNRC18, CHAF1B, THBS1,
CD24P4, AARS1, TARS2, CHML, PKDCC, ITGB4, SPATA13, AC012314.3, PPP1R1B, MYCN, PLEKHA6, AKAP12, NHERF1, GPRC5B, CTD-2550O8.5, INTS13, CREB3L1, BHLHE40, COL4A1, ETV4, ATXN7L3B, RASSF4, RBM12, RUSF1, SALL2,
PGAP2, SPC25, RUMY2, RAI14, FKBP5, ZNRF3, TMEM63C, PRPF19, CDH1, L1CAM, SLC43A1, PDPR, SFN, ANOS1, ARRB2, DOLK, HEYL, DCAF16, FAM86C1P, RPS24P8, PBX1, RP11-544M22.13, SLC13A3, KLF10, TJP1,
MCM5, RFLNA, PRKDC, C5orf22, RRP12, PKIA, KAT7, PLCH1, ALPG, TAP2, ZNF827, CRIPTO, PXN, LPCAT1, TFCP2, LINC03040, SUSD4, SARM1, ANKRD33B, FNDC10, DLAT, SCAMP5, MYADM, PLEKHB1
